# A549 COSTUNOLIDE 1ΜM 24H

Organism: Homo sapiens
Source: Enrichr library Sciplex Drug Perturbation Signatures 2025
Set type: genes differentially expressed after treatment with a drug or compound
Resource: https://jaspar.elixir.no/

Up-regulated or higher (499):
ABHD12, ACLY, ACSL3, ACSL4, ACTG1, ACTN4, ADAM9, AFF1, AGMO, AGR2, AHNAK2, AKR1B10, AKR1C2, AKR1C3, ALDH3A1, ALKBH5, ANKH, ANKRD33B, ANLN, ANP32A, ANXA1, ANXA2, API5, ARHGAP18, ARHGAP35,
ARPC2, ARRB1, ARTN, ASAP1, ASH2L, ASPM, ATAD2, ATAD5, ATE1, ATIC, ATP2A2, ATP5F1B, ATP5MJ, ATP6V0D1, ATRAID, ATRX, AZIN1, B4GALT4, BASP1, BAZ1B, BAZ2B, BCAP31, BCCIP, BDP1, BHLHE40,
BLTP3B, BRCA1, BRCC3, BSG, C5, CAMK1D, CAMKMT, CAPN2, CARNMT1, CASK, CAVIN1, CCDC138, CCDC18, CCDC80, CCNI, CCT3, CD151, CD38, CD81, CDC25C, CDK6, CEMIP2, CENPE, CENPF, CENPP,
CENPX, CHD1, CHD3, CHD8, CHMP2B, CKAP5, CLASP2, CLINT1, CLOCK, CLTC, CLU, CMIP, CNNM1, CNTLN, COP1, COX8A, CPLX2, CPNE4, CPSF6, CREB1, CRIM1, CSNK1A1, CTBP2, CTDSPL2, CUL3,
CXXC1, CYB5B, DAD1, DCAF7, DDX3X, DDX5, DENND5B, DENR, DHRS7B, DIAPH1, DIAPH3, DNAJC10, DNAJC13, DNM1, DNM1L, DNMT1, DOCK1, DPYSL2, DST, DYNC1H1, E2F7, EGLN1, EIF2AK2, EIF2S3, EIF3K,
EIF4G1, EIPR1, ELOVL5, EMSY, ENO1, EPB41L4A, EPRS1, EPS8, ERC1, ERC2, ESYT1, EXOC4, EXOC6B, FAABTP, FAM114A1, FAM120C, FAM168A, FANCC, FANCD2, FANCL, FBXO17, FBXW2, FGFR1, FLII, FOXK2,
FTH1, FTL, FXYD5, G3BP1, GALNT1, GAPDH, GATAD2B, GCC2, GCNT2, GDI2, GINM1, GNB1, GPATCH4, GPBP1, GPC1, GPX2, GSK3B, GSR, GTF2E2, GTF3C5, HACD1, HACD2, HACD3, HADHA, HDAC1,
HDGF, HIPK2, HJURP, HLTF, HM13, HNRNPC, HNRNPU, HOOK3, HSP90AA1, HSP90B1, HSPA4, HSPA5, HSPA9, HUWE1, IGF1R, IGSF3, IKBIP, IP6K1, IPO7, IQGAP1, IST1, ITGAV, ITGB5, JAK1, JPT1,
KATNBL1, KDELR1, KDELR2, KDM2A, KDM2B, KDM4C, KDM5A, KIF14, KIF16B, KIF21A, KLHL22, KMT2C, KPNA2, KPNB1, KRT18, KRT19, KRT7, KRT8, KRT81, KTN1, KYAT1, LAMTOR4, LASP1, LCOR, LDHA,
LDLRAD4, LHFPL2, LIMCH1, LIMK2, LITAF, LMF1, LMNA, LMNB2, LNPEP, LOC112694756, LPP, LRP10, LRRC28, LSM12, M6PR, MACF1, MAML2, MAML3, MAP1B, MAP3K5, MAP4, MAP4K3, MAP7, MARCHF6, MARCHF7,
MAVS, MCFD2, MCM3AP, MCM4, MCM7, MCPH1, MED13L, MED27, MED29, MEGF9, METAP2, MFAP3, MGST1, MICAL3, MIS18BP1, MKI67, MLEC, MMS22L, MON2, MPHOSPH9, MPRIP, MPZL1, MRPS18B, MRPS34, MRTFA,
MSI2, MSN, MTDH, MUC5AC, MYO1B, NAA25, NAT8, NBEAL1, NCAPD2, NCAPG2, NCBP3, NCEH1, NCKAP1, NCOR1, NDFIP1, NEIL3, NFIA, NFIB, NKTR, NMT2, NOL4L, NOP56, NR2C2, NR3C1, NRBP1,
NRCAM, NRIP1, NRP2, NSD1, NT5C2, NUMA1, NUP133, NUP153, NUP155, NUP205, NVL, OAZ1, ORC3, OTUB1, P3H2, P4HB, PA2G4, PACS1, PACSIN2, PARD3, PARPBP, PBRM1, PCDH9, PCDHB16, PCYOX1,
PDIA3, PDIA4, PEAK1, PFN1, PIGN, PITPNA, PKM, PLA2G4A, PLEKHA6, PLOD3, PLPP1, PLS3, PMS1, POGZ, POLR2L, PPP1CC, PPP1R12A, PPP1R12B, PPP3CA, PPP4R1, PPP4R3B, PRKAR2A, PRKDC, PRPF40A, PRRC2C,
PRSS23, PTGES2, PTGR1, PTK2, PTPN11, PYGB, RAB3GAP2, RALA, RANBP2, RARS1, RBL1, RBM15, RBMS1, REXO4, RFWD3, RFX3, RFX7, RGS3, RNASE3, RNASEH1, RNF103-CHMP3, RNF111, RNF213, ROCK1, RPL12,
RPL19, RPL37, RPL38, RPL39, RPL7, RPL7A, RPL8, RPLP2, RPRD2, RPS15, RPS24, RPS29, RPS6KA3, RPS6KC1, RRBP1, RSF1, RSRC1, RSRC2, S100A10, S100A4, SANBR, SCAF11, SCD, SEC13, SELENOI,
SERBP1, SERP1, SET, SETBP1, SETX, SF3A3, SFTPA2, SH3D19, SIK3, SLC12A2, SLC1A5, SLC30A5, SLC35E3, SLC35F5, SLC36A4, SLC3A2, SLC7A11, SLF1, SLX4IP, SMC4, SMC5, SMG1, SMYD4, SNTB2, SOS2,
SPATS2, SPC25, SPTAN1, SRC, SRPK2, SRRM1, SSH2, SSR1, ST8SIA4, STAM2, STK32B, SUPT16H, SUZ12, SVIL, TAF15, TAF1B, TAF2, TAF3, TAPBP, TBC1D5, TCERG1, TGIF1, TGOLN2, THSD7A, THUMPD2,
TK1, TLN1, TM4SF20, TM9SF2, TMEM161B, TMSB10, TNKS2, TOMM7, TOP1, TOP2A, TPI1, TRAPPC12, TRIO, TRIR, TTC23, TUBA1B, TUBB, TXNDC12, UACA, UBAP1, UBE2G2, UBE2M, UBQLN1, UBTD2, UEVLD,
UGCG, UGDH, UGGT2, UQCR11, UQCRH, USP21, USP37, USP9X, VCL, VEZT, VMP1, VPS72, VTI1A, WDR73, WWP2, XPR1, XRCC2, XRCC4, YWHAG, YWHAZ, ZC3H13, ZNF217, ZNF394, ZNF652

Down-regulated or lower (499):
ERGIC1, PTPN18, CXCL5, MGLL, GON4L, SSH1, CAMK2N1, MCU, PDIA6, RPS19, ST6GAL2, NQO1, ZNF565, DSTN, IMMP2L, TXNL1, KPNA1, LGALS3BP, CERS6, LDHB, SAP30BP, EIF5AL1, FOSL1, RAP1B, SRBD1,
NSMCE2, TNS3, CTPS2, LIN28B, UBE2E2, BTN3A3, SMAD3, ACTN1, ALKBH1, FHIT, PSMC5, RASSF3, APTX, PTER, RPH3AL, FNDC3A, ATP2B1, ACD, BCR, ARHGAP26, NCOR2, THRB, MYH9, ACIN1, NUMB,
UBE2K, COL4A3, RPS11, RABEPK, ZNF518A, TUBGCP5, PIAS1, FAM13B, PPP1R9A, TMEM205, HIVEP3, SLC25A32, DCAF13, SLC20A2, GINS1, YARS1, PAPPA, FBXW8, HDAC8, SLC23A1, ZBTB20, RPS18, GMDS, MIB1, CRTAC1,
ENSA, JADE1, ANKIB1, PRXL2A, APP, RAB28, SPATA6L, EYA3, SNX1, CCAR1, VPS35L, USP34, HIP1, SPIRE1, IGFBP4, HPCAL1, TPM4, MICAL2, DENND4C, FBL, COL4A5, MDM2, INPP5K, CACNA1D, DAPK1,
ARHGEF12, PTDSS1, GALNT11, EZR, CCDC47, EEA1, CHCHD3, PABPC1, UBE2E1, TMED3, HIKESHI, AGAP1, GRB2, SPRED2, TPM1, MED23, FCHSD2, SLC25A2, BTBD7, SMAD2, ERBB3, UBR3, WIPF2, TRPM7, CUX1,
RBFOX3, FEZ2, RSL24D1, CD2AP, PLD3, RAD51B, JUP, SQSTM1, TXNRD1, CRTC1, ABCC1, PDE7B, FLVCR1, VPS53, TNFRSF10B, BIRC6, ARHGAP12, AHI1, TBC1D8, THOC2, CNTNAP3B, NEDD4, TFDP2, CYRIB, ERRFI1,
YIPF4, PRKCSH, ADGRL2, SYNCRIP, SUMF1, SSR4, IER2, APRT, GBE1, OSBPL11, BAIAP2L1, DOCK8, BPTF, COMMD1, TTC19, KLHDC4, RASSF9, KANSL1, STAT3, MLPH, PHC3, YIPF5, NRP1, PLCB1, TRIM44,
NAT10, LMAN1, EDEM2, PUM2, P3H4, SUSD1, PILRB, IQGAP2, ZYG11B, BORCS5, POC1B, ANKRD11, RAB6A, VCAN, TBL1X, YWHAQ, TSPAN14, PGAP1, CCND3, DIXDC1, ABTB3, LRBA, NBEA, ARHGEF28, KDM5B,
ATL2, RBMS2, CSGALNACT1, BABAM2, IGSF11, TNRC6B, GNPDA1, TRA2A, NPM1, PCGF6, HGSNAT, FBXO42, ZNF280D, REEP3, FGG, AVL9, CNKSR2, PRG2, SIPA1L3, SMOX, SLC47A1, NF1, MGAT5, ASH1L, SMIM14,
HSPG2, CLDN2, AARS1, MPG, DCTN4, RTTN, LRMDA, CDC42SE2, CHPT1, WDR59, LYPLA1, DCBLD2, CTDSPL, WIPF1, PDS5A, PDLIM5, TBK1, ACYP2, DENND4A, IL15, CEP112, SGMS1, PTPRA, ZC3H12C, MUC5B,
NLN, RNASE12, UBE2O, ZMYND8, TESC, TCF25, DCAF10, NAP1L1, BICD1, POLR2A, AK8, NCOA7, KYNU, PTPN13, AFF4, MYO1E, SIL1, PRKAR1B, NFAT5, ADAM17, RPL14, PTPRK, TBCK, POLR1A, MLLT10,
ABCC2, LIMD1, LRRK2, WDR20, TBC1D4, PTPN3, SPAG9, CNST, PDE7A, SOS1, FTO, WDR70, PRKD2, YWHAE, HEATR5B, RPLP1, WAC, SLC2A3, ZBTB1, CCDC91, ANXA4, RRAS2, ABL2, FILIP1, ABCC3,
ZSWIM6, LARP4B, GTF2I, TTC39C, INVS, INPP4B, THSD4, ZNF207, PBX1, STYXL1, NCOA2, VPS41, VPS13B, SYMPK, CCDC137, ZNF786, ZFP36L2, PTPRF, CDC27, INSL4, AK1, CDK13, AKT3, CD46, SPG11,
GPBP1L1, RPL23A, DGLUCY, DLG5, ANP32B, PAN3, FOCAD, RRP12, TSEN2, GPCPD1, AKAP13, POU2F1, PRTG, GPAT3, SH3KBP1, ITGB1, RBM47, STAU2, CNTN1, SECISBP2L, DHX32, ROCK2, SLC39A11, SEMA3C, STX8,
ATP8B1, PDE10A, LIMS1, ARHGAP21, ARHGAP5, G3BP2, VDAC2, VPS29, EDF1, SCN9A, RHPN2, HNRNPH1, NLGN4Y, REV3L, ZFHX3, INO80, GALNT10, TTC28, NOTCH3, WWOX, RGS20, TM4SF4, KIF1B, NRG1, SREK1,
PTPN12, CAB39, MORF4L1, UBR5, WASHC5, PKP4, GLIS3, SLC22A3, OPA3, ZER1, FCGBP, HGD, LRP12, ATXN2, KIFC3, GTF2IRD1, PDSS2, TLK2, LAPTM4B, RREB1, MACROD2, SMURF1, PSIP1, ARHGAP17, BZW1,
URGCP, SNX17, MTCL1, HECTD4, EAPP, POLDIP3, COL18A1, PLD5, RPL29, RALY, PTPRG, CEACAM6, SAP130, MAPKAP1, IL1R1, IRS2, PHTF1, GPRC5A, DSCAM, STK24, PRKCA, FMNL2, PTPRM, ANK3, SEC31A,
HIF1A, LMTK2, CA12, PHF14, LPAR1, HP1BP3, IDE, LTBR, SLC25A43, OSBPL9, PDGFD, GCNT3, MAP3K14, CEP85L, HSD17B11, EEF2K, LPCAT3, FBXL20, PDE4D, PCMT1, UBE2B, CAMK2D, EPB41, EPG5, SHANK2,
RORA, CST3, RIC1, GPAA1, SERINC5, DAND5, ARMH3, GRAMD1A, ULK2, MEF2A, AVEN, LYRM4, GATAD2A, CHST11, HNRNPL, FNDC3B, TASP1, TPT1, ARID2, XBP1, GLG1, PATJ, GRIN2D, EHBP1, ZNRF3,
EXT1, CDC42BPB, PIR, NETO2, ZKSCAN1, LRP6, TP53, ATXN7L1, RALGAPA2, ATP9A, TMTC2, ARID1A, ACACA, RSL1D1, PSD3, PRKCZ, ARHGDIA, SIPA1L1, BMERB1, PHYKPL, SNRPD2, PPM1H, WDR27, AOPEP
